Gene list: CPC004 PC3 6H-amlodipine besylate-10.0
Species: Homo sapiens
Database: Enrichr library LINCS L1000 Chem Pert
Set type: genes differentially expressed after treatment with a drug or compound
Resource: https://clue.io/

Up-regulated or higher (12):
AHNAK ALDH6A1 APEH BAX BCAT2 BCKDK CASP10 CDHR1 CTRB2 PTK2B SMC1A TMEM258

Down-regulated or lower (3):
- AP3S2 (adaptor related protein complex 3 subunit sigma 2)
- MCTP1 (multiple C2 and transmembrane domain containing 1)
- TM4SF1 (transmembrane 4 L six family member 1)
